CPC004 VCAP 6H-thiotepa-10.0
Homo sapiens, Enrichr library LINCS L1000 Chem Pert

Set type: genes differentially expressed after treatment with a drug or compound
Resource: https://clue.io/

Up-regulated or higher (24):
- GCAT (glycine C-acetyltransferase)
- DLGAP1 (DLG associated protein 1)
- MLEC (malectin)
- ZPBP (zona pellucida binding protein)
- ASB4 (ankyrin repeat and SOCS box containing 4)
- SMARCA4 (SWI/SNF related BAF chromatin remodeling complex subunit ATPase 4)
- ITIH3 (inter-alpha-trypsin inhibitor heavy chain 3)
- SNHG20 (small nucleolar RNA host gene 20)
- GREM2 (gremlin 2, DAN family BMP antagonist)
- DOCK6 (dedicator of cytokinesis 6)
- AKR1C1 (aldo-keto reductase family 1 member C1)
- ZRSR2 (zinc finger CCCH-type, RNA binding motif and serine/arginine rich 2)
- BABAM2 (BRISC and BRCA1 A complex member 2)
- DRAM1 (DNA damage regulated autophagy modulator 1)
- GOLPH3 (golgi phosphoprotein 3)
- PRR5 (proline rich 5)
- CALM1 (calmodulin 1)
- CD8B (CD8 subunit beta)
- PPP1R7 (protein phosphatase 1 regulatory subunit 7)
- ATG12 (autophagy related 12)
- OLFML2B (olfactomedin like 2B)
- GNL3L (G protein nucleolar 3 like)
- EXT1 (exostosin glycosyltransferase 1)
- IPO9 (importin 9)

Down-regulated or lower (49):
- BIRC5 (baculoviral IAP repeat containing 5)
- ALOX5AP (arachidonate 5-lipoxygenase activating protein)
- PPP1CA (protein phosphatase 1 catalytic subunit alpha)
- HLA-DRA (major histocompatibility complex, class II, DR alpha)
- NOX4 (NADPH oxidase 4)
- BMP3 (bone morphogenetic protein 3)
- NUP88 (nucleoporin 88)
- AASS (aminoadipate-semialdehyde synthase)
- DDX31 (DEAD-box helicase 31)
- CTRB2 (chymotrypsinogen B2)
- CD3E (CD3 epsilon subunit of T-cell receptor complex)
- KCND3 (potassium voltage-gated channel subfamily D member 3)
- GALR1 (galanin receptor 1)
- DTX2 (deltex E3 ubiquitin ligase 2)
- KNOP1 (lysine rich nucleolar protein 1)
- NR0B1 (nuclear receptor subfamily 0 group B member 1)
- RPAP1 (RNA polymerase II associated protein 1)
- RASGRF1 (Ras protein specific guanine nucleotide releasing factor 1)
- AVEN (apoptosis and caspase activation inhibitor)
- DPY19L2P2 (DPY19L2 pseudogene 2)
- ACLY (ATP citrate lyase)
- ANAPC13 (anaphase promoting complex subunit 13)
- GABPB1 (GA binding protein transcription factor subunit beta 1)
- BIRC3 (baculoviral IAP repeat containing 3)
- TCFL5 (transcription factor like 5)
- NENF (neudesin neurotrophic factor)
- BRAP (BRCA1 associated protein)
- METTL4 (methyltransferase 4, N6-adenosine)
- COPS7B (COP9 signalosome subunit 7B)
- KIF18B (kinesin family member 18B)
- PTPRC (protein tyrosine phosphatase receptor type C)
- COL4A3 (collagen type IV alpha 3 chain)
- NOL3 (nucleolar protein 3)
- NFX1 (nuclear transcription factor, X-box binding 1)
- VAT1 (vesicle amine transport 1)
- CD163 (CD163 molecule)
- CTDP1 (CTD phosphatase 1)
- GFAP (glial fibrillary acidic protein)
- ENPP1 (ectonucleotide pyrophosphatase/phosphodiesterase 1)
- TBC1D1 (TBC1 domain family member 1)
- CDC14B (cell division cycle 14B)
- TMEM230 (transmembrane protein 230)
- KIF22 (kinesin family member 22)
- NR0B2 (nuclear receptor subfamily 0 group B member 2)
- NRF1 (nuclear respiratory factor 1)
- IGHM (immunoglobulin heavy constant mu)
- IFNA14 (interferon alpha 14)
- NTRK2 (neurotrophic receptor tyrosine kinase 2)
- RELB (RELB proto-oncogene, NF-kB subunit)
